CPC003 PC3 24H-lovastatin-10.0
Homo sapiens, Enrichr library LINCS L1000 Chem Pert

Set type: genes differentially expressed after treatment with a drug or compound
Resource: https://clue.io/

Up-regulated or higher (36):
- AIRIM (AFG2 interacting ribosome maturation factor)
- AKR1C2 (aldo-keto reductase family 1 member C2)
- ALDH1L1 (aldehyde dehydrogenase 1 family member L1)
- ALPG (alkaline phosphatase, germ cell)
- APOE (apolipoprotein E)
- ARHGAP35 (Rho GTPase activating protein 35)
- ATP2B1 (ATPase plasma membrane Ca2+ transporting 1)
- ATP6V0C (ATPase H+ transporting V0 subunit c)
- ATXN2L (ataxin 2 like)
- C5 (complement C5)
- CASP1 (caspase 1)
- CCL25 (C-C motif chemokine ligand 25)
- CCND1 (cyclin D1)
- CDK6 (cyclin dependent kinase 6)
- COPZ2 (coat protein complex I subunit zeta 2)
- CRTC3 (CREB regulated transcription coactivator 3)
- CRY2 (cryptochrome circadian regulator 2)
- DNAH9 (dynein axonemal heavy chain 9)
- DNMT3L (DNA methyltransferase 3 like)
- ETV2 (ETS variant transcription factor 2)
- EZH1 (enhancer of zeste 1 polycomb repressive complex 2 subunit)
- FSCN1 (fascin actin-bundling protein 1)
- GAPDH (glyceraldehyde-3-phosphate dehydrogenase)
- GULP1 (GULP PTB domain containing engulfment adaptor 1)
- HSD17B11 (hydroxysteroid 17-beta dehydrogenase 11)
- ITGAV (integrin subunit alpha V)
- LIMCH1 (LIM and calponin homology domains 1)
- LINC03124 (long independently transcribed non-coding RNA 3124)
- PPARG (peroxisome proliferator activated receptor gamma)
- PPM1G (protein phosphatase, Mg2+/Mn2+ dependent 1G)
- PPP1R14B (protein phosphatase 1 regulatory inhibitor subunit 14B)
- RETREG2 (reticulophagy regulator family member 2)
- SDHAF3 (succinate dehydrogenase complex assembly factor 3)
- SHC1 (SHC adaptor protein 1)
- SOX11 (SRY-box transcription factor 11)
- SRC (SRC proto-oncogene, non-receptor tyrosine kinase)

Down-regulated or lower (49):
- ACTR5 (actin related protein 5)
- ARL1 (ARF like GTPase 1)
- ATG4B (autophagy related 4B cysteine peptidase)
- ATP5MJ (ATP synthase membrane subunit j)
- BIN1 (bridging integrator 1)
- BMP1 (bone morphogenetic protein 1)
- BZW1 (basic leucine zipper and W2 domains 1)
- C7 (complement C7)
- CFLAR (CASP8 and FADD like apoptosis regulator)
- CHD8 (chromodomain helicase DNA binding protein 8)
- CHRNA4 (cholinergic receptor nicotinic alpha 4 subunit)
- CHST3 (carbohydrate sulfotransferase 3)
- CNOT4 (CCR4-NOT transcription complex subunit 4)
- COBLL1 (cordon-bleu WH2 repeat protein like 1)
- COPS8 (COP9 signalosome subunit 8)
- COX5B (cytochrome c oxidase subunit 5B)
- CRISP3 (cysteine rich secretory protein 3)
- CRK (CRK proto-oncogene, adaptor protein)
- CTTN (cortactin)
- DPP6 (dipeptidyl peptidase like 6)
- EED (embryonic ectoderm development)
- EIF4EBP1 (eukaryotic translation initiation factor 4E binding protein 1)
- ERAP1 (endoplasmic reticulum aminopeptidase 1)
- ETF1 (eukaryotic translation termination factor 1)
- FLNB (filamin B)
- FOLH1 (folate hydrolase 1)
- FXYD3 (FXYD domain containing ion transport regulator 3)
- GABPB1 (GA binding protein transcription factor subunit beta 1)
- GABRE (gamma-aminobutyric acid type A receptor subunit epsilon)
- GART (phosphoribosylglycinamide formyltransferase, phosphoribosylglycinamide synthetase, phosphoribosylaminoimidazole synthetase)
- GNAS (GNAS complex locus)
- GPX7 (glutathione peroxidase 7)
- GRAMD4 (GRAM domain containing 4)
- GUCY1A2 (guanylate cyclase 1 soluble subunit alpha 2)
- H2AC4 (H2A clustered histone 4)
- H2AC6 (H2A clustered histone 6)
- IKBKE (inhibitor of nuclear factor kappa B kinase subunit epsilon)
- LDAH (lipid droplet associated hydrolase)
- MAPK13 (mitogen-activated protein kinase 13)
- MAPKAPK5 (MAPK activated protein kinase 5)
- PRKACA (protein kinase cAMP-activated catalytic subunit alpha)
- RPL39L (ribosomal protein L39 like)
- RXYLT1 (ribitol xylosyltransferase 1)
- SLC5A6 (solute carrier family 5 member 6)
- SMNDC1 (survival motor neuron domain containing 1)
- TIMM9 (translocase of inner mitochondrial membrane 9)
- TUBB6 (tubulin beta 6 class V)
- UBE3B (ubiquitin protein ligase E3B)
- UBE3C (ubiquitin protein ligase E3C)
